Organism: Mus musculus
Source: Enrichr library HDSigDB Mouse 2021
Set type: gene signatures collected for Huntington's disease research
Resource: https://www.hdinhd.org/

Genes (379):
Abraxas1, Ackr3, Acot1, Acy3, Adam8, Ahcy, Akr1b7, Angptl6, Ano1, Anp32a, Aprt, Arl2, Arl3, Ascc1, Ass1, Atf3, Aurkaip1, B2m, B4galt4, Babam2, Banf1, Bckdhb, Blvrb, Bnip1, Borcs8,
Brd3os, Btf3, Camk2n2, Cavin3, Ccdc191, Ccdc34, Ccni, Cct4, Cd302, Cd320, Cd81, Cdc16, Cdc26, Cdsn, Celf4, Celsr2, Cenpv, Chac1, Chchd4, Chchd6, Chmp2a, Cisd3, Cln6, Cmss1, Cnih2,
Cnpy2, Coa3, Commd3, Commd6, Copg2, Cpne1, Cpq, Cryzl1, Csnk1e, Ctsl, Ctso, Cutc, Dcps, Dctpp1, Ddx50, Dnajc9, Dnal4, Dtd1, Dtd2, Dync2li1, Dynlt2b, Ebag9, Ebpl, Ech1, Eci3,
Ecm1, Eef1akmt4, Eef1b2, Eef1g, Eef2kmt, Egfl7, Eif3e, Eif3f, Eif3h, Elk3, Emp3, Eno3, Eola1, Ergic3, Esd, Extl1, Fahd1, Fam217b, Fam229b, Far2, Fau, Fbxo24, Fbxo7, Fetub, Fez1,
Fth1, Fxyd5, G6pc3, Gas5, Gdf15, Ggnbp2, Gkap1, Glt8d1, Gsdme, Gstm2, Gstm7, Gstp1, Hapln4, Haus1, Hemk1, Hibadh, Hibch, Hmga1, Hmgn3, Hnrnpa1, Hnrnpa3, Hpf1, Hscb, Hsd17b10, Hspa8,
Hspb6, Hspe1-rs1, Ifnar2, Ift25, Ift57, Ift81, Igbp1, Igfbp7, Igip, Il1rn, Ing2, Ino80b, Insyn1, Jmjd8, Kat8, Kcnab3, Kcnn4, Kcnq1ot1, Kiz, Krcc1, Krtcap2, Kxd1, Lck, Ldhb, Llph,
Lmo4, Luc7l3, Lyplal1, Lyrm2, Malat1, Malsu1, Mcub, Mettl26, Mettl9, Mgll, Mgst2, Mif4gd, Mkrn2, Mmp19, Morf4l1, Mphosph8, Mrfap1, Mrpl14, Mrpl27, Mrpl30, Mrpl40, Mrpl53, Mrpl57, Mrps15, Mrps16,
Mrps35, Mterf4, Mtfr1l, Mthfs, Mtres1, Mxi1, Naa10, Naaa, Naca, Naga, Nat8l, Nat9, Nenf, Nfu1, Nit2, Nme2, Nme4, Npdc1, Nrm, Nsa2, Nsrp1, Ntan1, Nthl1, Nucb2, Nudt18,
Nudt9, Nyap1, Ola1, Olfm1, Oxa1l, Oxld1, Oxnad1, Pabpc1, Pabpc4, Paox, Parp11, Pbx2, Pcdhgc4, Pck2, Pdgfa, Pemt, Pex13, Pgap2, Pgls, Phax, Phpt1, Phyh, Pigp, Pir, Plaat3,
Pold4, Ppib, Ppic, Ppig, Prdx3, Prdx6, Prkra, Prpsap2, Prxl2a, Psmg4, Ptges3l, Ptp4a3, Pycr1, Rab18, Rab6b, Rack1, Rad51c, Rad9b, Rala, Ramp3, Rcn2, Rgs10, Rhof, Rilpl1, Ring1,
Ripk2, Rnase4, Rnf130, Rnf220, Rp9, Rpl10a, Rpl14, Rpl15, Rpl17, Rpl18, Rpl19, Rpl21, Rpl22, Rpl23, Rpl23a, Rpl24, Rpl27a, Rpl28, Rpl29, Rpl32, Rpl36, Rpl36a, Rpl37rt, Rpl4, Rpl7a,
Rpl9, Rplp0, Rplp2-ps1, Rps10, Rps13, Rps14, Rps15, Rps15a, Rps16, Rps17, Rps18, Rps19, Rps20, Rps23, Rps25, Rps26, Rps28, Rps4x, Rps5, Rps6, Rps8, Rpsa, Rtraf, Sdf2, Sdf2l1,
Sec11c, Selenom, Septin6, Serpinc1, Serpinf1, Sgce, Siva1, Slc25a17, Slc25a28, Slc25a30, Slc25a4, Slc35d2, Slc44a2, Slc50a1, Slc7a11, Snap47, Snapc5, Snhg5, Snhg6, Snrnp27, Snu13, Snx15, Snx21, Snx5, Spint2,
Sqor, Ssr4, Ssu72, St3gal6, Stard10, Stard5, Stc2, Suclg2, Svbp, Syngr2, Sys1, Tafa5, Tagln2, Tap1, Tatdn1, Tbc1d7, Tcn2, Thoc7, Tipin, Tmbim4, Tmed1, Tmem106c, Tmem134, Tmem219, Tmem230,
Tmem258, Tmem35b, Tmem9, Tmsb4x, Tomm20, Tomm22, Tpt1, Trib3, Tsfm, Txndc17, Uba52, Ufsp2, Unc119, Utp3, Vamp5, Vdac1, Vim, Vkorc1, Vps25, Vps37d, Washc3, Xrcc6, Yaf2, Zc3h11a, Zc3h6,
Zfas1, Zfyve19, Zranb1, Zup1

Set: Genes Up-Regulated In 4-Deoxypyridoxine Treated STHdhQ111 Vs Control GSE129143
Study: GSE129143
